# DAPK3 knockdown 96h A375

Organism: Homo sapiens
Source: Enrichr library L1000 Kinase and GPCR Perturbations
Set type: genes differentially expressed after knockdown, knockout, mutation or overexpression of the named gene
Resource: https://clue.io/

Up-regulated or higher (300):
PLAUR, KCNJ14, NUP188, ZMAT3, SNX16, KIF25-AS1, TFF2, H6PD, AGPAT2, FGF21, PRPS1L1, ZFP36, BAHCC1, RSU1, SLC25A31, CHRND, GDAP1, USP6, LRRC31, WNT16, MARK3, SHOX2, BBX, SV2C, OSBPL10,
CRYBG2, PMS2P2, TIAM1, HFE, NIPSNAP2, CPVL, CD84, MTERF4, KDSR, ARPC2, USP6NL, SEMA6A, MTO1, FGF22, EGR1, CCDC92, SNHG32, CEP76, FBXW12, SLC45A2, ADGRG3, EDA, DIAPH3, OSBPL1A, ZMIZ2,
TAX1BP1, ADGRG6, VPS53, PTCH2, ATP8B1, GFPT1, CHRM4, ANGPTL8, PIGB, HKDC1, KLHL25, GZMB, MYO9B, AGL, TRPV4, ALLC, LINC00597, BAIAP2, VPS4B, TAPT1, SCUBE3, GDF10, L3MBTL1, MGAT3, PRKACA,
NT5M, RPS25, SPIDR, SLC22A17, TMA16, NDST4, TAOK1, TOMM70, FYN, SNAPC3, APAF1, PODNL1, ESPN, COLQ, DOCK6, CDC14A, KLHL18, KCNMB4, ATXN7L3B, ALPG, SS18, EBF2, PHF10, STC2, ITSN2,
RAPGEF3, MAPK8IP1, SSBP1, KLRD1, BEST1, MAP4K3, TIA1, BTBD18, FANCL, KIR3DX1, HAUS2, BRF1, DDX46, CEP41, POLR1B, KIR3DL1, NCOR1, LBP, GUCA1B, SSB, PHC3, B3GALT4, SLC66A2, PSG11, UBQLN3,
ABCG4, ABCC9, YTHDC1, ARFGEF2, UBQLN4, SENP6, SLC22A3, RGS19, TMT1A, FRS3, ZNF160, SMC3, GRM4, DAB1, PRKAR1B, C1QTNF1, ZC3H7B, KCNE2, SLC9A7, ALPK1, RPL23AP7, TNK2, CNNM1, GLB1L, TAF2,
SULT1B1, ILRUN, CRABP1, SIT1, FABP7, ZNF205-AS1, FOXE3, KCTD17, TRIP12, OSM, HDAC11, POGZ, GJA9, LGI1, UBE3A, DLC1, RIF1, CD37, CCDC28A, ARHGEF15, HNF1A, ATG3, VPS37B, ADAM20, OR7C1,
ORC3, ICAM3, CNNM2, PDE4C, SIRAL2, SPART, RPS17, SLC17A5, MYB, HOXD9, FGD1, CAV3, RPL5, KCNG1, MC5R, DAPP1, TMPRSS5, LAMC3, ZNF721, KCNA4, CCDC134, KIF5C, SLC1A4, SLCO1C1, MYCNOS,
EXOSC2, MKRN3, NOVA1, OXCT2, STN1, FAM66D, GNPTAB, STRN3, TACR1, ZNF492, MPDZ, MEOX2, SLC35E1, ERCC4, DNAJC3, PNN, CDH2, TEX14, SUGP1, WAPL, ACSBG2, EHMT2, CRNN, PRDM8, DET1,
MYOF, TBX19, CPLANE2, CANT1, AMPD2, TUBG2, GFRA4, PRPH2, RALGPS2, PPP1R37, LOC729164, ZNF79, FGFBP1, ACTL7B, IL22, MSH6, PKN2, QRSL1, DYM, MUC5AC, TCEAL1, NR2C1, ZNHIT1, AMELX, GOLGA2P5,
DCTN4, PLAA, MEF2D, SRSF10, H2AC13, ZNF274, PMS2P5, DDR2, NAV3, NCDN, RUFY3, GP6, EXOSC5, UTY, TBXT, CHST3, HTR1E, SWAP70, SPINK5, PREX2, H2BC11, GPR45, ZNF277, GP5, MYL12A,
TSPY1, DLG1, CLCC1, RRS1, PCMTD2, ENTREP2, SPSB1, NEUROG2, EIF3A, PTENP1, COQ8B, RANBP17, KCNC3, SMC6, PGRMC2, LINC01587, FAM106A, DYNC2I1, MRPL19, SMCHD1, CRH, INTS14, HESX1, DLX6, PENK

Down-regulated or lower (300):
CST4, CYP2U1, C2orf72, RPUSD2, ISCA1, NOP10, FTSJ1, ELAC2, XRCC1, AUNIP, DHX57, CPS1, DENND4B, PRDX6, LY6G6D, AMDHD2, SH3BGRL3, MT1X, KRTAP5-9, SMURF2, TTC31, KIF1C, DDX6, CAMK2A, CTDSPL,
RAD51AP1, FTCD, ASAP3, PIK3R2, PLEKHA1, URB2, SLC30A5, ADCY8, SMARCC2, TRIM14, PRPSAP2, GTPBP2, RNFT2, RPL39, SLC22A6, SLC25A20, TMPRSS4, PPT2, CEBPB, MYL3, SMARCD1, PEX6, A1CF, FABP4, POLG,
ATXN7L1, PTMS, DCAF15, COMMD4, OTULINL, JAK3, CENPO, PCGF1, TBC1D13, DDX18, INSIG1, CTSF, HOXB2, NKX2-5, YJU2B, GOLGA1, CYTH1, CORT, PPP2R5A, AKAP12, SMG7, PEX14, CAMK2N1, ZSWIM8, MRPL4,
MAP4K2, DLG4, HAO2, C1QL1, HPN, MAF, AGMAT, PUF60, UBE2O, TMPRSS3, POU2F2, DYNLT3, MTHFR, ELF1, PDCL, IL3, NCAPG2, SP140L, C1orf56, MTA1, TCTN2, ASB1, PDZK1, AIDA, MRPS31,
SCLY, NDUFA13, DLX4, PANX1, MAN2C1, LRRC23, TMEM158, BSG, ETV2, ZFP64, PEX5, ITGB4, MIS12, CMTM6, CHAT, LTA, TRIM2, B9D1, NDUFAF5, TTTY2, CCNE1, COA7, PFDN1, KRT3, PLEKHA5,
ZNF613, FXYD6, CPE, PCDHB17P, RECQL, CA2, ABHD3, ADAM9, SLC29A2, SPTAN1, DNAAF8, STUB1, CASP2, KSR1, CNOT1, PRF1, WDR25, ENOX2, SARS1, SLC28A1, CLDN9, IGH, PYCR1, CD302, SIGLEC8,
CXCR5, BDH1, IKZF4, MRPL49, LRP1, PTPRH, PLXNA3, HLA-E, GPR12, ORMDL2, NCKIPSD, RNF121, XIST, PHOX2B, LINC00588, ANKRD2, BPNT2, RTN2, AGAP2, F13A1, DDX47, EXOG, MMP25, EGF, CCNH,
CHPF2, ZBTB7C, DERL2, GPC4, PLEKHM1, PRR3, ZNF639, AMIGO2, SLC35D1, PDLIM7, KCNA10, RPS6KC1, KRT37, TEX12, AP5S1, SDK2, RPS29, PARP3, HOXB9, POGLUT2, GPNMB, SNX17, EPM2AIP1, FRMD4B, CHRD,
C5AR2, PKP3, PATZ1, SPEF1, PNMA1, WNT11, WASHC5, ATP8B4, FKRP, AP1G1, ERAP1, CROCC, LRRC15, ASF1B, CNKSR1, MSX2, FZR1, MAPK6, JMJD4, FBXO42, CHMP7, TAOK2, AGAP1, MRPL2, GNA11,
TTLL3, BMP3, HCRTR1, SSTR5, PHAF1, CDC20, KIF3C, SYT11, CD99, MFAP3, FCN2, PAPOLB, ARHGEF28, ZFPL1, DHX38, MYH6, KPLCE, ARMCX4, SPN, TNMD, NEB, SECISBP2, SCN4A, VOPP1, EPOR,
GNMT, ZNF14, CRY2, CBARP, TMSB10, EIF4G2, GPR135, MPC2, PAX9, ALDH1B1, LRP6, HOXC10, OTOF, PSMC3, TMEM176B, GLCE, SP110, TRIM15, KRT23, FASN, SLC14A2, VPS4A, NECTIN1, CXCR6, CCDC70,
FOXJ3, LPCAT3, ANKMY1, HACD1, SERPING1, PHF8, AKAP8, LOC399904, MT1G, RCAN2, SNPH, TMEM238L, DNAJC16, EPN3, GYPE, SHLD2, SLC7A9, OTUD7B, FKBP6, CPNE6, IPO9, CNOT7, PDK1, ZFHX3, HDGF
